Organism: Homo sapiens
Source: CM4AI KOLF21J CRISPRi Gene Perturbation Atlas, Harmonizome

Up-regulated genes (254):
TM4SF19, ATP4A, ATP6AP2, STOM, C1QL3, ASB15, PSORS1C1, AKAP9, TBCA, RIBC1, UBE2Z, TMPRSS7, GGACT, ZNF577, TSPO2, OR7D2, ZDHHC1, SCNN1G, SCAMP1, LST1, UPK3A, TMPRSS4, RNF183, OR2L3, H3-7,
TDO2, PDE6A, ITGAV, PLPP1, MED30, CMPK2, ZNF138, LAS1L, HEYL, TMPPE, CD22, PCDHA6, CDIPT, GNG13, ZAR1L, CNTF, GPR132, TIMD4, SERPINC1, RSPO3, RIMS1, IL40, CHST4, MSMB, PDE4DIP,
ADGRG1, SPAG8, VSIG2, FAM3D, CCDC9B, ADGRF1, SCIN, TCEA3, FZD1, GJA3, XKR3, FBXO40, CORO6, FAM216B, KCTD2, SELPLG, GMNC, CLUL1, FCRLB, CCDC60, HGF, TBPL2, SYT15, SPO11, GATA2,
H2BW1, RASEF, DLX4, OR56A3, GARIN4, TBCC, MTX2, SLC45A2, PPP1R3C, SLC17A3, GPR137B, STK31, MORN5, VWA7, OR56A4, SKOR2, SPTBN5, PRSS55, PAX7, IL10RA, IFITM5, LY6G6D, GOLGA6C, USH1G, ABCA1,
C20orf202, GLT8D1, FGD2, FAM9C, TMEM184A, EOLA2, EFCAB3, RCOR3, UGT2B4, ZBTB42, ACLY, HRH1, DCT, BLCAP, CD300E, ZDHHC15, LRRC46, GATA3, ANPEP, C10orf120, EYA1, SOCS2, STYXL2, MYO1G, CRX,
C7orf57, ALOX15B, CNGB1, WNK3, CIMIP2A, C6orf52, CPB2, ACAA1, AMN1, PCDHAC2, HEATR9, KCNE2, GALR3, TMEM89, CFHR3, ATOH7, AANAT, IP6K3, ENTPD8, MPL, PTGFR, KCNS1, TSPAN8, TBC1D26, ACKR3,
RIC1, ATPSCKMT, C12orf42, ATXN7, WFDC11, VCX3A, ARL5C, HSPA1L, NLE1, LRRC38, TUBA1A, TRIM77, EIF4G3, CATSPER3, MISP, PDPK1, HOXB3, WNT11, DNAAF8, TPH2, NEIL3, GLYAT, VAX2, CEP192, C1orf159,
APOBEC4, CNTN2, WEE2, OR2A14, GJB5, VWF, CCR3, S100G, DHX35, SMIM18, MICA, SYT1, KCND3, GAL3ST2, ZNF705G, TSPAN32, HUS1B, C8orf89, SHE, TGS1, SHISA8, IL18R1, STKLD1, GC, HEMGN,
TMEM179B, GPR33, SLC46A1, NFE2L3, CCDC24, ANKRD34A, CNGA4, CBLIF, CALR3, AGBL1, RGPD1, MAST3, RAB32, ATP23, MAGEB17, LOC112694756, ZBTB12, NDP, EEF1A2, SSC5D, H2AC4, SYNGR4, IL5, TNFRSF13B, GJD2,
MYZAP, FRS3, CACNG1, EBF4, IL15RA, CASKIN1, TMPRSS11F, EPS15, OTOF, ENTREP3, KCNK9, EWSR1, GSTM2, PRRT1B, CYLC2, CNKSR1, NF1, GOLGA6B, SIGLEC11, CCDC90B, CD1C, MS4A12, YIF1A, LHFPL7, CRYBA1,
TEX38, OIT3, PCDHB6, SMIM45

Silenced gene: COQ2
